# 24hr ketoconazole

Organism: Rattus norvegicus
Source: Enrichr library TG GATES 2020
Set type: genes differentially expressed in rat or human cells and tissues after a compound
Resource: https://toxico.nibiohn.go.jp/english/

Genes (230):
Trim59, Myo1f, LOC100910973, Mad2l1, Mdc1, Kif18b, RT1-CE1, Ube2t, Ca3, Pbk, Rrm1, Cenpn, RT1-T24-4, Aurkb, Pla2g4a, Gsr, N4bp2l1, Spc25, Meis1, Scap, Ezh2, Rt1-ec2, Racgap1, Oaf, Dusp1,
Shb, Rbm39, Diaph3, Tubb4b, Slc25a15, Psip1, Top2a, Iqgap1, Brd3, Stil, Kif22, Spc24, Ncaph, Lrat, Skil, Zwilch, Zzz3, Ccnb1, Kif11, Ska3, Ssr3, Depdc1, Arhgap11a, Klf10, Sorl1,
Dlgap5, Atad2, Mcm6, Saxo6, Sgo1, Ect2, Mknk2, Nutf2, Cybb, Akr7a3, Ccn2, Tcf19, Kif18a, Pnisr, Espl1, Vrk1, Slc1a3, Aurka, Rbl1, Uhrf1, Cenpf, Ska1, GM4961, Rnmt, Zscan5b,
Hmmr, Bub1b, ALDR5, LOC100911030, Nlk, Cd38, Tubb5, Mki67, Slc25a25, Lpin1, Nacc2, Dut, Cep170, Prc1, Rad51b, Rbm5, Tnrc6b, Ephx1, Gbp7, Cenpk, Sds, Ccnl2, Cdca2, Aspm, Ptprj,
Inhba, Cdkn2c, Homer1, Ttk, Pmf1, Spag5, Kifc1, Melk, Ccna2, Eepd1, Fancd2, Zfp367, Cryl1, Cyp1a2, Plk1, Hycc2, Ip6k2, Cdca5l1, Smc2, Gas5, Golt1a, Pklr, Mafb, Prim1, Ncapd2,
Cyp3a23-3a1, Prkcb, Fgl2, Tacc3, Pole, Kif20a, Serpina3m, Cenpq, Ms4a6a, Mms22l, Cdc20, Ndc1, Pclaf, Birc5, Ube2c, Tyms, Smc4, Cd68, Pabpn1, Dimt1, Plk4, Setd5, Incenp, Hnrnpu, Ccnf,
Proser1, Lgals3, Dctpp1, Ctss, H2ax, Pttg1, Cenpw, TRIM34B, E2f8, Ppm1k, Asf1b, Kif20b, Gadd45g, Apln, Chd9, Rfc4, Sack1d, H2az1, Gbp2, Spdl1, Col8a1, Spring1, Crem, Kif23, Mia3,
GM28035, Foxm1, Ccr5, Stac3, Csnk1g3, Shcbp1, L3hypdh, Adora1, Parpbp, Gpt, Sltm, Rasd1, Nqo1, Knstrn, Cdkn3, Gsta3, Tor3a, Zwint, Slco1a4, Iqgap3, Olr59, Esco2, Rnf6, Ech1, Tk1,
Plekhh1, Stard13, Cst6, Tom1l2, Bub1, Ipo11, Gas2l3, Cenpt, Chek2, Bcar3, Ccnb2, Nusap1, Per2, Cks2, Egr1, Cdca3, Bckdha, Pcdh18, Nuf2, Cdca8, Igfbp2, Thrsp, Mcm4, Il6r, Tiparp,
Pak1ip1, Tubb6, Cdk1, Rpa2, Xrcc2
